Organism: Homo sapiens
Source: Harmonizome dataset LINCS L1000 CMAP Chemical Perturbation Consensus Signatures
Set type: small molecule perturbation
Association: gene-small molecule associations by differential expression of gene following small molecule perturbation
Measurement: gene expression by L1000 assay

Increased expression (220):
EPHB4, SNRPF, CHGA, LAPTM5, ATP5F1D, ITGA1, LIPG, COL4A1, IVL, TUBA1C, LGALS3BP, PCDHGA1, CNGB1, MMP10, TXNL4B, HMHB1, RHCG, RGN, SPTBN1, ACTL6B, UAP1L1, LGALS4, ANXA6, SPRR2B, NACC2,
BHMT2, PGF, KLF12, SREK1IP1, KDELR1, HYAL1, NHLH2, CDK9, SLC8A2, EIF2B2, FUT7, PRICKLE3, NDUFS8, CYP3A4, TAF1, CANT1, UTP20, GM2A, CDO1, PRMT1, EEF2, ZEB1, GNAO1, GATAD2A, XYLT1,
GIP, DSC2, CYP11B1, CDK6, LSM12, WDR1, PSG7, CCDC68, JAM2, CHGB, ITIH5, DDX49, SULT2A1, PRMT2IP, KLF7, STMN2, AKT2, TMPRSS11D, EIF5A, ZNF79, PKIG, FTL, LRRN3, PPARA, BRMS1,
PTCD2, SCAI, KLK15, BPTF, PRRC2B, VEGFB, SOD1, ADAMTS8, CDH6, CDC42EP4, RPL13, SPRR1A, BSG, PAFAH1B1, STRN4, KCNK3, IFITM3, PFN1, MCC, NDRG4, NR1D2, OPA3, SSUH2, DDX41, ITSN1,
IL36G, SCAND1, TBC1D22B, MAP4K2, BRPF1, PDGFA, CCND2, CERT1, PIBF1, ICAM3, NSMF, CELF2, SHISAL1, RBMS3, RABGAP1, PLA2G3, JPT1, RAP2A, RGS5, COL5A1, SURF2, ABCA1, EPS15L1, ATP13A2, ASTN2,
UBE2M, EDNRA, SPRY2, NUDT15, TPI1, ZYX, SIRT4, DCAKD, CNOT3, DBP, PAGE1, SGCG, SMG6, MUC2, KCNK12, CD74, IRF9, SCN10A, GPR37L1, CDH18, CDHR2, MEGF8, ADH1B, FBLN5, RAB14,
IL12RB2, NCLN, ATOH1, RTN2, RAC3, ERICH1, PIGR, WNT2B, LRRC32, SOX12, PLPPR4, RHOB, GAPVD1, KCTD15, CAPZB, SLC17A6, PAPOLG, MAP2, IL33R, PPP2R1A, DDX25, CYP11A1, NCS1, NRCAM, TERT,
HIGD2A, CXCR4, DDX11, MARCKSL1, GRPEL1, KRT16, PSD4, MISP, SPACA9, TRIB3, HTR1F, SLC17A9, NUP85, SPRR3, GTF3C4, PSG4, PNMA2, NDUFAF5, CHD1, BBX, ARHGAP35, CATSPERG, LY6D, DACT1, BLK,
CDKN2B, PPP2R5E, TNF, NOP53, MRPS12, ERG, RASGRP2, MAP7D3, ISG15, KHDRBS3, UBE3B, SPARCL1, SOCS7, DNAH17, TMEM260, TMEM160, NTM, EDF1, GID4, FSTL3

Decreased expression (222):
LRPAP1, FDFT1, PYCR1, RPS3A, PATJ, EEF1AKMT3, SHTN1, TPM1, RGS13, UBE4A, NUCB2, GLRX, CTCF, CD8B, PEX11A, KLRD1, SLC11A2, APOD, FAT1, GALE, ELF5, EYA1, ICA1, BIRC3, EBLN2,
NENF, STAT4, PPT1, KLRK1, PLA2G12A, SMIM14, KIR2DL4, ELOVL1, CD8A, FAM111A, DYNC1I1, ITK, DPP8, PARP16, LDOC1, SLC24A1, BLCAP, EML3, KCTD9, CUL4B, RPS6KA5, NPL, PTPRR, KRT81, PPCS,
CCNO, MYOM2, CLMN, COL4A5, TCF4, RPA1, MEPE, ZNF671, PCNX2, ACTN2, HGSNAT, ACSM3, JPT2, ERMAP, MYD88, STMN1, L3MBTL1, PPIEL, PDGFC, CCPG1, EOLA2-DT, RAMP1, MTHFD2, NEIL1, EXT2,
SRPK1, LGSN, RPS15A, ZNF75D, MFAP3L, SQOR, MPP1, BARX1, GGA2, KIF13A, BTN2A2, TMEM134, INSL4, LMF1, LAMA1, HNRNPDL, N4BP2L2, CDH1, LGALS8, UAP1, NDUFA6, CPM, ALOX5, GCH1, KIR3DL1,
TLR1, FRK, TMEM109, ALDH5A1, PAFAH2, EIF3E, BECN1, STK26, PAPSS1, SLC13A3, GPRC5D, PDE10A, ERMP1, POLR2B, NBR1, HOXD11, YIPF6, SNF8, WDR26, GZMB, NSF, YWHAB, TRANK1, MORF4L1, SPDEF,
MYO9A, GPR6, SLC25A20, TMEM97, EFS, TMCO1, SRP54, SMC4, CCNT2, LPGAT1, RAE1, PSMC1, MON2, UGT8, STK32B, PSMC6, ZER1, HOXC4, VTCN1, TSPYL1, COL8A2, HOXC5, PIK3R3, SMO, SLC35B1,
ATXN10, SCUBE2, AUTS2, BTD, REPS2, POP4, POM121L9P, SLC25A40, LUC7L, MCTP2, DUSP4, CFAP44, EIF1B, ZNF451, APOOL, NGLY1, ARPC2, DMP1, EPRS1, RPS25, ACO1, POU2F3, GRAMD1C, AMPD1, LBR,
SLC11A1, STEEP1, KLRC3, ZNF266, G3BP1, EGLN3, CRKL, MAP6D1, MAPK1, ALCAM, DPP6, ZNF518A, ACAN, CATSPERB, GNAT3, UPF3B, ZXDC, AQP2, PIR, VAV3, PROP1, BTN2A1, SLC31A2, SNRPA1, ZNF839,
LGR5, MFSD6, UNC5C, PDLIM5, TXNRD3, WWP2, BTN3A2, ME1, PGRMC2, SEMA3A, CDC37L1, AOC2, RYR2, ITGA10, RAPGEF2, MYO5C, LRP5L, AFTPH, UBA5, COPS3, ATP6V1E1, ADPGK

Set: BRD-K38694430
